CPC006 MCF7 6H-pifithrin- ?-10.0
Homo sapiens, Enrichr library LINCS L1000 Chem Pert

Set type: genes differentially expressed after treatment with a drug or compound
Resource: https://clue.io/

Up-regulated or higher (45):
- CPNE6 (copine 6)
- SYNGR3 (synaptogyrin 3)
- HNRNPA3 (heterogeneous nuclear ribonucleoprotein A3)
- ERLIN1 (ER lipid raft associated 1)
- ASMTL (acetylserotonin O-methyltransferase like)
- C1orf54 (chromosome 1 open reading frame 54)
- AMT (aminomethyltransferase)
- PMS2P5 (PMS1 homolog 2, mismatch repair system component pseudogene 5)
- ANKRD12 (ankyrin repeat domain 12)
- CD81 (CD81 molecule)
- AKAP9 (A-kinase anchoring protein 9)
- AASS (aminoadipate-semialdehyde synthase)
- IGHM (immunoglobulin heavy constant mu)
- CLN3 (CLN3 lysosomal/endosomal transmembrane protein, battenin)
- HSP90B1 (heat shock protein 90 beta family member 1)
- ZNF586 (zinc finger protein 586)
- AMZ2 (archaelysin family metallopeptidase 2)
- TAF4 (TATA-box binding protein associated factor 4)
- DTL (denticleless E3 ubiquitin protein ligase adapter)
- MELK (maternal embryonic leucine zipper kinase)
- EVI5 (ecotropic viral integration site 5)
- CD84 (CD84 molecule)
- TMEM258 (transmembrane protein 258)
- GRM1 (glutamate metabotropic receptor 1)
- CYP2R1 (cytochrome P450 family 2 subfamily R member 1)
- DICER1 (dicer 1, ribonuclease III)
- UBQLN2 (ubiquilin 2)
- ERGIC3 (ERGIC and golgi 3)
- ALDOB (aldolase, fructose-bisphosphate B)
- LYRM1 (LYR motif containing 1)
- PTK2B (protein tyrosine kinase 2 beta)
- GNA11 (G protein subunit alpha 11)
- CDHR1 (cadherin related family member 1)
- LOXL1 (lysyl oxidase like 1)
- EGFR (epidermal growth factor receptor)
- MBNL2 (muscleblind like splicing regulator 2)
- TJAP1 (tight junction associated protein 1)
- EP300 (EP300 lysine acetyltransferase)
- ANXA2P1 (annexin A2 pseudogene 1)
- ABAT (4-aminobutyrate aminotransferase)
- CREB1 (cAMP responsive element binding protein 1)
- ABCA1 (ATP binding cassette subfamily A member 1)
- GCFC2 (GC-rich sequence DNA-binding factor 2)
- JUN (Jun proto-oncogene, AP-1 transcription factor subunit)
- HSPH1 (heat shock protein family H (Hsp110) member 1)

Down-regulated or lower (49):
- ADD3 (adducin 3)
- ADSL (adenylosuccinate lyase)
- ALDH9A1 (aldehyde dehydrogenase 9 family member A1)
- ALDOA (aldolase, fructose-bisphosphate A)
- ASMT (acetylserotonin O-methyltransferase)
- BEX4 (brain expressed X-linked 4)
- CAPZB (capping actin protein of muscle Z-line subunit beta)
- CASP10 (caspase 10)
- CCDC33 (coiled-coil domain containing 33)
- CCNC (cyclin C)
- CD7 (CD7 molecule)
- CDC14B (cell division cycle 14B)
- CHD3 (chromodomain helicase DNA binding protein 3)
- CHML (CHM like Rab escort protein)
- CHRNG (cholinergic receptor nicotinic gamma subunit)
- CLDN18 (claudin 18)
- CLEC1B (C-type lectin domain family 1 member B)
- CMPK1 (cytidine/uridine monophosphate kinase 1)
- CNOT8 (CCR4-NOT transcription complex subunit 8)
- COPB2 (coat protein complex I subunit beta 2)
- COPS8 (COP9 signalosome subunit 8)
- CPNE3 (copine 3)
- CPSF7 (cleavage and polyadenylation specific factor 7)
- CYP51A1 (cytochrome P450 family 51 subfamily A member 1)
- DSP (desmoplakin)
- EGFR (epidermal growth factor receptor)
- ELK4 (ETS transcription factor ELK4)
- FAM120A (family with sequence similarity 120 member A)
- FGF14 (fibroblast growth factor 14)
- FUBP1 (far upstream element binding protein 1)
- GAR1 (GAR1 ribonucleoprotein)
- GFPT1 (glutamine--fructose-6-phosphate transaminase 1)
- GM2A (ganglioside GM2 activator)
- GPD2 (glycerol-3-phosphate dehydrogenase 2)
- GPR161 (G protein-coupled receptor 161)
- HPCAL4 (hippocalcin like 4)
- IFI44L (interferon induced protein 44 like)
- IL1R1 (interleukin 1 receptor type 1)
- PCM1 (pericentriolar material 1)
- PIN1 (peptidylprolyl cis/trans isomerase, NIMA-interacting 1)
- PLSCR1 (phospholipid scramblase 1)
- PLXND1 (plexin D1)
- PPP1R14B (protein phosphatase 1 regulatory inhibitor subunit 14B)
- PTPRC (protein tyrosine phosphatase receptor type C)
- SFI1 (SFI1 centrin binding protein)
- SOX11 (SRY-box transcription factor 11)
- SPAG7 (sperm associated antigen 7)
- TRIM13 (tripartite motif containing 13)
- TRPM3 (transient receptor potential cation channel subfamily M member 3)
